Set: BRD-K11558771_-666_MCF7_24.0_h_10.0_um
Species: Homo sapiens
Database: Harmonizome dataset LINCS L1000 CMAP Signatures of Differentially Expressed Genes for Small Molecules
Set type: small molecule perturbation
Association: gene-small molecule associations by differential expression of gene following small molecule perturbation
Measurement: gene expression by L1000 assay

Increased expression (24):
ABCC3, TFPI, LPAR6, ZNF586, DEPP1, PEG10, APLP2, DKK3, ZNF415, PEG3, TMSB15A, RUNX1, DHRS2, FCGBP, FABP7, TM4SF1, MDK, BEX4, F13A1, HMOX1, THBS1, CD52, EGR2, GNAS

Decreased expression (13):
- CKS2 (CDC28 protein kinase regulatory subunit 2)
- KANK1 (KN motif and ankyrin repeat domains 1)
- SERPINB3 (serpin family B member 3)
- MT1E (metallothionein 1E)
- APOBEC3B (apolipoprotein B mRNA editing enzyme catalytic subunit 3B)
- 1060P11.3
- MAP7 (microtubule associated protein 7)
- CEP55 (centrosomal protein 55)
- KIF20A (kinesin family member 20A)
- CDC42 (cell division cycle 42)
- S100A1 (S100 calcium binding protein A1)
- KIF14 (kinesin family member 14)
- EIF5A (eukaryotic translation initiation factor 5A)
